# TRIB3 knockdown 96h A549

Organism: Homo sapiens
Source: Enrichr library L1000 Kinase and GPCR Perturbations
Set type: genes differentially expressed after knockdown, knockout, mutation or overexpression of the named gene
Resource: https://clue.io/

Up-regulated or higher (300):
PAPOLB, PCDH11Y, FBXW10B, GJA9, DNAH2, CYLC1, ZNF80, SPO11, CACNA1B, NPR2, STK38, GNAT3, AKAP5, USP49, ZNF771, ALLC, CEP43, AKIRIN2-AS1, CCDC144A, PRDM9, TSKS, ALX4, SLC1A6, ATF7, ZFP37,
FBXO24, KCNA2, MROH9, TBX4, CSPP1, ULBP1, SLC25A42, TAF7L, WNT8B, NEU2, LATS1, PAX7, LINC00837, IFNA6, ACSL6, KIF25-AS1, AP4E1, LOC100127886, RBMXL2, FER1L4, PRSS50, FAM204A, TSBP1, GSG1, SIK2,
PCDHA2, HHLA2, FABP2, CT62, MYCNOS, JAK3, SGCD, GLRA1, SHC3, KIAA0087, MAML3, LDHAL6B, PGK2, PSD, DOCK5, PNLIPRP1, PSORS1C1, GPR31, KNL1, CFAP410, TRPV5, ASCL2, CBLL1, IGH, NDUFAF5,
ASB1, CCT8L2, GABARAPL3, ITGB1, TRIM31, ANKS1B, TACR1, ZNF214, ANKRD7, PIWIL1, RABGAP1L, ZNF586, SNAPC3, MCF2, BLZF1, MAGEC3, PCDHGC3, ARNT, LINC00474, RAD52, HNF4G, EXOSC1, PIWIL2, THAP3, LINC01565,
CRYBG2, DKKL1, ZNF223, GCKR, STAMBPL1, PRKN, KIRREL1, TULP2, PPARA, ZKSCAN5, NHLRC2, CELF3, AKAP4, IRS4, CLDN14, CTAGE11P, SLC7A4, PKD2L2, DNAJC4, GPR135, HTR1D, TRIM10, SLC12A4, N4BP2L2-IT2, ZCCHC14,
TIMP1, FAM20B, AVPR1A, CDH9, LOC257152, ADAM18, FLJ11710, NPHP1, BMP15, TRMT44, KISS1, ADGRV1, MLLT10, ZNF41, PDE6C, GIPR, SLC25A30, GRM7, GPR45, L3MBTL1, ALK, ITSN2, SLC6A2, PCDHB8, NIPBL,
ZNF112, PAPPA2, EXOC6B, IL17A, FBXO4, TEX13A, NPAT, CCDC85B, IRGC, ARL4D, OR7E87P, DYM, ATXN3L, LHCGR, LOC145678, LINC01587, KRTAP2-4, FLJ21369, EXOC7, ADRB2, PAX3, LOC100507164, C13ORF41, FLJ13224, TAS2R7,
CNOT4, ZCCHC4, TRIM26, MYO7B, GUCY2C, F10, IFNW1, CDKL3, GPR173, EIF5A2, MIP, MTMR7, GUCY2F, ZNF81, SLC2A4, GRIK1, BBC3, BEAN1, SIGLEC8, PURG, EPHA5, IL2, SCAPER, F2RL3, RAVER2,
OR3A2, KLF17P1, HESX1, GDAP1L1, LRTM1, IKZF1, ASIC4, HNF1A, TAS2R8, RAB3GAP1, PCDHA10, SLC6A20, POU3F3, NOL10, KIFC3, PCDHA3, ZNF234, PCDHGA11, ADAMTS7, PRDM13, WSCD2, ZNF287, PTTG2, PKDREJ, LOC100130354,
LCOR, BMP3, ABCC9, GARNL3, SEMA3D, PRPS1L1, TEX41, CNNM1, FRMPD4, DNAJC28, INTS6, MSI1, FAM182A, RAD21L1, INSL6, SCRN3, KPNA5, SLC25A31, HTR7P1, CDY1, ZNF79, IGSF9B, TTLL3, ZFY, IZUMO4,
PCDHGB6, OR2J2, SP3P, ZNF221, MCM3AP, PRDM10, BCO1, OR3A1, MAPK4, SP100, TTC22, ERBB3, VPS11, MGC4859, SIRT4, HS3ST3B1, IQSEC2, ZNF225, SPATA31F2P, MPIG6B, GK2, RARS2, ADRA1A, SLC5A4, CCNT2,
RASAL2, ZKSCAN7, NOX3, SLC19A4P, TTTY2, EIF4G2, VENTXP1, CACNA1C, BTRC, FLJ20712, FOXB1, INHA, ESRRA, NIPAL3, SBNO1, SPRYD7, CTF1, CFAP46, KIAA0408, GRK4, TRPC5, OR7E19P, TECTA, GPLD1, CAPN5

Down-regulated or lower (300):
ABCD4, ACADS, ACAP2, ACSM1, ACTG1, ADAMTS13, ADGRE3, AGFG2, AIRE, AMIGO2, ANGEL1, ANGEL2, ANXA7, ARF1, ARFGEF2, ARHGAP1, ASB6, ASMTL-AS1, ATG13, ATP6AP2, ATP6V0A2, ATP9B, AUNIP, BAIAP2, BIRC5,
BNIP1, BRD7P3, BRF1, BRF2, BTBD7, C10orf95, C1orf35, CACNB1, CACTIN, CALM3, CAPN11, CASR, CASZ1, CD5, CD68, CDCA8, CENPM, CENPO, CEP250, CER1, CFAP74, CFL1, CHAF1A, CHIA, CHMP1A,
CHMP2B, CHRNE, CHRNG, CNOT9, COTL1, CRACDL, CXCR1, CYB561D2, CYP7B1, DARS2, DAZAP1, DCLRE1B, DDX51, DHX34, DNAJC16, DNAL4, DPM2, DPYSL4, DTNB, DYRK1A, EEF1G, ENOPH1, ENTPD2, ERCC6L, ERCC8,
ERG, EXD3, EXTL3, FAM106A, FAM120C, FANCA, FBXL8, FGF22, FHL3, FOXN1, FRS3, FSHR, FZR1, G6PD, GABRR2, GEMIN7, GLI1, GMEB1, GOSR2, GPATCH3, GPR75, GSTT4, GTF2A1, GTF3C4, GUCA1B,
HAP1, HJURP, HNRNPUL1, HOXD9, HSPB1, IBA57, IHH, IKZF4, ING2, INPP5K, INSRR, INTS15, KCNA4, KCNAB2, KCNC2, KCNC3, KCNC4, KCNQ3, KDELR2, KHSRP, KIR2DS5, KPNA6, KRTAP5-8, KSR1, LENEP,
LIMK1, LLGL1, LMAN2, LMF2, LOC100506571, LOC79999, LOC80054, LRRC14, LSM12, LTB4R, LYPLA2P1, MADCAM1, MAFK, MAP2K2, MAP3K10, MBL1P, MED27, MED8, MKS1, MMP25, MORF4L2, MTF1, MTHFR, MVK, MYF6,
MYL3, MYO19, NAA80, NCAPH2, NCLN, NELFB, NEUROG3, NOL12, NPPA, NSDHL, OAZ1, OCEL1, OR1F1, OR2H2, OR52A1, ORMDL2, OSM, OTUD7B, OXCT2, PAK4, PART1, PCNA, PCNX2, PCYT1A, PDPK1,
PELP1, PEX16, PFKFB4, PFN1, PHGDH, PIGO, PKD2L1, PKMYT1, PLA2G3, PLCB2, PNN, POFUT2, POLDIP3, POLR2C, POLR3F, PPID, PRDM12, PRDM16, PRMT2IP, RAB2A, RAD51, RBM19, RDH8, RECQL5, RHO,
RHOG, RNF216, RNF31, RNF8, RPL13A, RPL17, RPL21, RPL24, RPL27, RPL3, RPL30, RPL3L, RPL6, RPL7, RPL7A, RPL9, RPN1, RPS10, RPS13, RPS29, RPS4X, RPS6, S100A5, SCNN1G, SENP3,
SETD4, SFI1, SGSH, SH2B1, SHBG, SHPK, SIRPB1, SIRT6, SLC10A3, SLC16A3, SLC16A8, SLC35A2, SLC66A3, SMAD9, SMARCC1, SMG6, SNRNP40, SNX5, SOAT2, SPAG11A, SPDEF, SPG21, STAB2, STARD8, STMN3,
SULT4A1, SUPT5H, SYN3, SZRD1, TAB1, TAFAZZIN, TBC1D10B, TBC1D13, TEDAR, TFDP3, TFEB, TIMELESS, TJAP1, TMEM238L, TMEM254, TMSB10, TNK1, TOP3A, TOP3B, TRAIP, TRIM25, TUBA1C, TUBA3C, UBAP2L, UBE2C,
UCP3, UGDH, UNKL, USP14, VAV2, WDR62, WRAP53, XRCC3, YES1, YJU2, YY2, ZBTB14, ZBTB7B, ZC3H7B, ZFAND3, ZFP64, ZFPL1, ZNF24, ZNF324B, ZNF335, ZNF408, ZNF639, ZNF669, ZSCAN2, ZZEF1
